# KDM-096

Organism: Homo sapiens
Source: Harmonizome dataset LINCS L1000 CMAP Chemical Perturbation Consensus Signatures
Set type: small molecule perturbation
Association: gene-small molecule associations by differential expression of gene following small molecule perturbation
Measurement: gene expression by L1000 assay

Increased expression (2):
- UBQLN2 (ubiquilin 2)
- NFKBIB (NFKB inhibitor beta)
